Set: ALG13
Species: Homo sapiens
Database: Harmonizome dataset CM4AI KOLF21J CRISPRi Gene Perturbation Atlas
Description: ALG13, UDP-N-acetylglucosaminyltransferase subunit. The protein encoded by this gene is a subunit of a bipartite UDP-N-acetylglucosamine transferase. It heterodimerizes with asparagine-linked glycosylation 14 homolog to form a functional UDP-GlcNAc glycosyltransferase that catalyzes the second sugar addition of the highly conserved oligosaccharide precursor in endoplasmic reticulum N-linked glycosylation. Multiple transcript variants encoding different isoforms have been found for this gene. [provided by RefSeq, Dec 2009] (NCBI Entrez Gene Database, 79868)
Set type: gene perturbation
Association: gene-gene perturbation associations by differential expression of gene A following perturbation of gene B
Measurement: gene expression by RNA-seq

Increased expression (221):
ZNF503, LILRB5, TUBB8, SFXN3, TNFSF10, GPR22, TRPV5, HAS1, NOTUM, C1orf146, SHISA7, SLC15A5, OR2AG1, NPPB, SPAM1, RSPH6A, SLC16A11, HCRTR1, NDST4, ZNF467, IQCC, OR10A2, C8orf48, KCNE1, KCNE2,
BTBD16, SCIN, CD22, NFE2, OR6B1, GPD1, LOXL4, ASCL3, NLRP8, NLRP6, DNAH2, NR4A2, CD68, FAM229A, TCP11, SPDYE11, SULT6B1, MYO1G, ZAP70, SLC22A9, SLC10A2, OR6J1, LPA, LOC122526780, TMPRSS7,
WNT16, XKR3, PCP4L1, MAGIX, ZNF705A, GATA2, HSPA12A, PABPC1L2A, PABPC1L2B, PLCZ1, RHCG, UBE2L5, DNAAF6, MEIOSIN, WDR97, RTL9, CFAP65, SELP, OTOF, CLDN16, PNLIPRP2, OR2D3, STARD6, OR51B5, OR8D4,
DAO, C5orf58, IL12RB1, SPSB3, SIX6, CD274, OR11H4, FGF21, ZIC4, SGSM1, ABHD15, IL1R1, PGA3, SBSN, CACNG2, S100B, PRR4, RUNX3, BHLHA9, AWAT1, SLC6A3, TMEM88, CLIC5, GLOD5, MKRN3,
PRM1, ENTPD8, DRD3, C2CD4D, KCNN4, ISL2, KLK11, PTGIR, ANKRD63, APLNR, TCEA3, ZNF703, EBLN1, TESPA1, FATE1, CRYBB3, CRYBB2, ANKRD65, EGR3, ILDR2, SEL1L2, TCAP, CSF1R, DDI1, ADCY9,
IL26, LMX1B, CCDC78, GOLGA8R, PGR, CTSE, SPATA9, HLA-DQA1, SPEF1, FGR, CRYBA1, C7orf33, PLA2G12B, GSTA1, SPHKAP, RIIAD1, CH25H, CARD9, NNMT, SLC28A1, CD8B, KIF4B, TRPM1, NTSR1, EFCAB9,
APOL1, OR11G2, AQP1, MMP3, MT1M, FAM25A, ST18, ITGBL1, TFAP2A, PF4V1, TFAP2E, MSANTD1, ZNF366, HEPACAM, STOML3, SDSL, DOK6, RBM38, REPS2, ERN2, LACC1, TSPAN4, YME1L1, GTF2A2, ARHGAP25,
SRSF1, USB1, UACA, SLC37A2, KCNIP3, MYH15, CHST3, PHYHIPL, CPLX2, NXT1, CHST1, COG4, PPP2R3B, ZNF219, FAM76A, IMPDH2, NLGN1, SDS, ACADS, TIPIN, GLTP, HYLS1, STON2, PARD3B, TENM3,
H1-5, TFG, RLN2, RPS7, VPS13C, NT5DC3, SLC29A1, ATAD1, BECN1, RB1, VWC2, HSF5, CDK11B, MRPL42, LARP1, ZNF250, RP2, COL10A1, DNMBP, NSUN4, ACTN3

Decreased expression (122):
- SCTR (secretin receptor)
- CLDN34 (claudin 34)
- ZSCAN22 (zinc finger and SCAN domain containing 22)
- ARSA (arylsulfatase A)
- CTAGE9 (CTAGE family member 9)
- GPR20 (G protein-coupled receptor 20)
- GOLGA6C (golgin A6 family member C)
- PDE7B (phosphodiesterase 7B)
- RASA4B (RAS p21 protein activator 4B)
- ENPP6 (ectonucleotide pyrophosphatase/phosphodiesterase 6)
- TMEM217 (transmembrane protein 217)
- MOGAT3 (monoacylglycerol O-acyltransferase 3)
- MFNG (MFNG O-fucosylpeptide 3-beta-N-acetylglucosaminyltransferase)
- PCDHGA12 (protocadherin gamma subfamily A, 12)
- NUTM2B (NUT family member 2B)
- NPB (neuropeptide B)
- PTGDS (prostaglandin D2 synthase)
- RPH3A (rabphilin 3A)
- LRRC61 (leucine rich repeat containing 61)
- CASS4 (Cas scaffold protein family member 4)
- MBOAT4 (membrane bound ghrelin O-acyltransferase MBOAT4)
- ZNF99 (zinc finger protein 99)
- ELAVL3 (ELAV like RNA binding protein 3)
- ZNF256 (zinc finger protein 256)
- TCF25 (TCF25 ribosome quality control complex subunit)
- CNGA4 (cyclic nucleotide gated channel subunit alpha 4)
- CTSO (cathepsin O)
- ABO (ABO, alpha 1-3-N-acetylgalactosaminyltransferase and alpha 1-3-galactosyltransferase)
- PIRT (phosphoinositide interacting regulator of transient receptor potential channels)
- EFNB1 (ephrin B1)
- GGTA1 (glycoprotein alpha-galactosyltransferase 1 (inactive))
- TMEM269 (transmembrane protein 269)
- SIGLEC15 (sialic acid binding Ig like lectin 15)
- ANKRD55 (ankyrin repeat domain 55)
- BAIAP2L2 (BAR/IMD domain containing adaptor protein 2 like 2)
- DRD4 (dopamine receptor D4)
- COX6B2 (cytochrome c oxidase subunit 6B2)
- LOC124903233 (uncharacterized LOC124903233)
- RPL37A (ribosomal protein L37a)
- KCNQ4 (potassium voltage-gated channel subfamily Q member 4)
- CATIP (ciliogenesis associated TTC17 interacting protein)
- MLIP (muscular LMNA interacting protein)
- SP140 (SP140 nuclear body protein)
- ANKS4B (ankyrin repeat and sterile alpha motif domain containing 4B)
- SIGMAR1 (sigma receptor chaperone 1)
- NISCH (nischarin)
- COL16A1 (collagen type XVI alpha 1 chain)
- CDK15 (cyclin dependent kinase 15)
- TUBGCP6 (tubulin gamma complex component 6)
- RPL41 (ribosomal protein L41)
- TRIM21 (tripartite motif containing 21)
- MSS51 (MSS51 mitochondrial translational activator)
- SIT1 (signaling threshold regulating transmembrane adaptor 1)
- SRM (spermidine synthase)
- RBM5 (RNA binding motif protein 5)
- HMGCR (3-hydroxy-3-methylglutaryl-CoA reductase)
- CALB2 (calbindin 2)
- EXOSC6 (exosome component 6)
- GABRA2 (gamma-aminobutyric acid type A receptor subunit alpha2)
- ZNF404 (zinc finger protein 404)
- FCHSD1 (FCH and double SH3 domains 1)
- HFE (homeostatic iron regulator)
- PECR (peroxisomal trans-2-enoyl-CoA reductase)
- TOMM6 (translocase of outer mitochondrial membrane 6)
- WDR49 (WD repeat domain 49)
- TMEM74B (transmembrane protein 74B)
- GARIN2 (golgi associated RAB2 interactor family member 2)
- CLDN4 (claudin 4)
- GABRE (gamma-aminobutyric acid type A receptor subunit epsilon)
- ZNF790 (zinc finger protein 790)
- SEMA4F (ssemaphorin 4F)
- GTF3C1 (general transcription factor IIIC subunit 1)
- CWF19L2 (CWF19 like cell cycle control factor 2)
- ELAVL1 (ELAV like RNA binding protein 1)
- TRIM71 (tripartite motif containing 71)
- MEGF8 (multiple EGF like domains 8)
- LTBP3 (latent transforming growth factor beta binding protein 3)
- USP18 (ubiquitin specific peptidase 18)
- GET3 (guided entry of tail-anchored proteins factor 3, ATPase)
- SOHLH2 (spermatogenesis and oogenesis specific basic helix-loop-helix 2)
- CDC25B (cell division cycle 25B)
- PRRC1 (proline rich coiled-coil 1)
- ISOC2 (isochorismatase domain containing 2)
- TBC1D7-LOC100130357 (TBC1D7-LOC100130357 readthrough)
- RLF (RLF zinc finger)
- SEPTIN1 (septin 1)
- NAXD (NAD(P)HX dehydratase)
- KCNH2 (potassium voltage-gated channel subfamily H member 2)
- EIF3B (eukaryotic translation initiation factor 3 subunit B)
- ABHD17B (abhydrolase domain containing 17B, depalmitoylase)
- ABTB2 (ankyrin repeat and BTB domain containing 2)
- CCT4 (chaperonin containing TCP1 subunit 4)
- CTBP1 (C-terminal binding protein 1)
- TMEM192 (transmembrane protein 192)
- DNAJA1 (DnaJ heat shock protein family (Hsp40) member A1)
- POLR3C (RNA polymerase III subunit C)
- GPR18 (G protein-coupled receptor 18)
- HAPSTR1 (HUWE1 associated protein modifying stress responses)
- GTF2F1 (general transcription factor IIF subunit 1)
- EFNA3 (ephrin A3)
- KISS1R (KISS1 receptor)
- EIF1AX (eukaryotic translation initiation factor 1A X-linked)
- PSD (pleckstrin and Sec7 domain containing)
- TCF24 (transcription factor 24)
- RPS26 (ribosomal protein S26)
- CENPT (centromere protein T)
- NSDHL (NAD(P) dependent 3-beta-hydroxysteroid dehydrogenase NSDHL)
- RBM25 (RNA binding motif protein 25)
- PCDH18 (protocadherin 18)
- ZIM3 (zinc finger imprinted 3)
- CRCP (CGRP receptor component)
- TSPYL4 (TSPY like 4)
- CBARP (CACN subunit beta associated regulatory protein)
- YIF1B (Yip1 interacting factor homolog B, membrane trafficking protein)
- TOPBP1 (DNA topoisomerase II binding protein 1)
- LOXL2 (lysyl oxidase like 2)
- MVK (mevalonate kinase)
- MEI4 (meiotic double-stranded break formation protein 4)
- ABRAXAS2 (abraxas 2, BRISC complex subunit)
- SGTB (small glutamine rich tetratricopeptide repeat co-chaperone beta)
- CCND1 (cyclin D1)
- ZNF658 (zinc finger protein 658)
